Gene set: IKBKE knockdown 96h HA1E
Species: Homo sapiens
Database: Enrichr library L1000 Kinase and GPCR Perturbations
Set type: genes differentially expressed after knockdown, knockout, mutation or overexpression of the named gene
Resource: https://clue.io/

Up-regulated or higher (300):
ADAM20, ADAM30, ADAMTSL2, ADCYAP1R1, ADPRH, ADRA1A, AFF4, AFG2B, AHCTF1, AKAP5, AKT2, AMPD3, AOC4P, APAF1, APOE, APOO, ARHGDIG, ARK2N, ARL4D, ATF7, ATXN2L, AVPR1A, AZGP1P1, BCAN, BCL7A,
BLK, BLTP3B, BRF1, BTK, BTRC, C13ORF41, C14ORF56, CABP2, CARD14, CASR, CCDC33, CCDC82, CCL16, CCN2, CDH10, CDKN2D, CEACAM4, CEND1, CEP162, CEP41, CEP97, CES1P1, CFAP410, CHRNA4, CMA1,
COQ7, CPNE6, CPNE7, CPSF4, CPTP, CRACDL, CRX, CSPP1, CST8, CYP19A1, CYP2C8, CYP2D6, DCAF8, DCSTAMP, DDR1-DT, DENND2D, DIO3, DLG4, DMC1, DPY19L1P1, DVL2, EEA1, EEF1A1, EEF1G, EGR1,
EVX1, EXOC7, EXTL1, F11, FAM13C, FAM215A, FAM224A, FAM76A, FARS2, FBXL18, FCN2, FGF23, FKBP6, FNDC11, FOXJ1, GABRB2, GAGE1, GAPDH, GIPR, GOLGA6A, GPR162, GPR25, GPR75, GPR88, GRIA1,
GRIK4, GRIP1, GRM4, GRTP1, H2AC15, H2BC11, H4C13, H4C7, HABP4, HAO1, HFE, HLA-DOA, HP, HTN1, HTR1A, HTR6, HTR7P1, HYDIN, HYI, HYOU1, ID2B, IFNA21, IFNA6, IKBKB, IL1RAPL2,
JPH2, KCNA6, KCNAB3, KCNC2, KCND3, KCNE1, KCNK13, KCTD17, KDM4D, KHDC4, KLF17P1, KLHL22, KNL1, L3MBTL1, LAMA1, LHX5, LIM2, LIMK1, LLPH, LOC100294145, LOC145678, LOC441204, LRIT1, LRRC8B, LTC4S,
LY6G6E, MAGEC3, MAPK14, MED9, MEF2D, MMACHC, MRPL19, MSH6, MSRA, MTMR8, MTNAP1, MTOR, MUC3A, MUSK, NEUROG3, NLGN3, NMBR, NOS3, NPAT, NPHS1, NTN3, NUDT7, NUP153, NYX, OFD1,
OR2H2, OR7C1, OSBPL10, PACC1, PACRG, PCDHA10, PCDHA5, PCDHA9, PCDHGA3, PCDHGC3, PDPR, PDX1, PFN1, PGAP4, PHF8, PIWIL2, PLA2R1, POLL, POU2F2, PPAN, PPIA, PPP1R37, PPP4R4, PPP5C, PRKACA,
PRKAG2, PRKCG, PRLH, PRR34, PSD, PSPN, PTPN22, PXDN, PYGL, QKI, QPCT, RAP1GAP, RASAL2, RAX, RBM28, RBMXL2, RGS12, RND3, ROBO4, RPL23A, RPL30, RPL41, RPL7A, RPLP0, RPS10,
RPS13, RPS15, RPS18, RPS23, RPS24, S100A5, S1PR2, SIX6, SLC14A2, SLC25A42, SLC6A12, SLC9A1, SLITRK2, SMAD6, SOX15, SOX2, SP3P, SPA17, SPATA6L, SPINT3, SRPK2, SSRP1, STK38, SUGP1, SUGP2,
SUPT20H, SYN3, SYT12, SYT5, TAGLN, TAOK2, TAOK3, TBKBP1, TBL1Y, TBX4, TCP10L3, TEX13B, THAP3, TLR4, TNFRSF13B, TOP3A, TP53BP1, TP73, TPR, TPT1, TRAPPC6A, TREM1, TRIM15, TRIP11, TRPM8,
TSR1, TTLL5, TUBGCP4, UBC, UBE3A, USP49, USP5, VNN3P, VSX1, VWA7, WDR46, WNT1, XYLB, ZC2HC1C, ZC3H14, ZC3H7B, ZFHX2, ZFR, ZNF335, ZNF35, ZNF576, ZNF614, ZNF771, ZNF787, ZNF79

Down-regulated or lower (300):
GPR50, POLR3D, RPUSD2, DNMT1, REXO4, ENOX2, FKBP4, PRMT2, EGF, NAA80, KRTAP2-4, HSPB7, C6orf120, OTUD7B, GRM6, UGGT1, ANKRD36BP2, SLC6A5, SMC1A, SLC20A2, CACNB1, DOK4, LYZL6, KLF11, FSTL4,
ADAM12, COL4A2, CRLF3, FHOD1, RHCE, YIPF1, PRSS23, IDUA, CHAT, CHRNB4, DNM2, ARHGAP1, RNF31, NPAP1, COL1A1, SEC24C, GPR107, NF2, PFDN1, ZIC4, TMPRSS5, SHBG, EMC1, UNC45A, TMSB10,
TCP10L, PPIAL4A, CYLD, SLC9A7, CRYBB2P1, TMEM214, PHACTR2, BLVRA, CEMIP2, DCTN1, BMP6, MRTFA, DDX47, ADAMTS13, INPP4A, MSN, NRBP1, ABO, LCAT, KIF15, NDUFS4, INF2, WDR41, MYCNOS, IFNA2,
NHEJ1, SH3TC2, TRMT44, EDAR, DNAH2, ZNF444, ADAM19, AVIL, STXBP5L, TAF12, CENPN, UBE3B, AGR2, DLX6, ZBTB40, LIG3, POLE, PBXIP1, CCDC92, P2RX3, MKS1, BMP1, TRPM3, EBF2, SERPINE1,
SPTLC3, JPT2, PKD2L2, CTCF, SYNC, TMEM242, PPARD, PTPN9, PHF2, COPZ2, TSPAN9, ANGPTL3, FLJ11710, EHBP1L1, TLX2, SH3BP2, CRYBB1, KIF25, WAS, ERAP1, GLRX2, CHRM4, GLI2, XRCC4, IQGAP1,
TP53TG5, TXNDC15, KLC1, MAP3K3, PDE1C, DLL3, KLHL12, GMIP, ETAA1, GUK1, MYL9, TMCO1, GPATCH4, CEP250, SGCA, SFI1, PLOD3, STX17, ETV7, PPIEL, COMMD9, GNAI2, CD1C, ERBB2, PLA2G2E,
STX16, ZNF142, CBR1, SLCO1B1, PCIF1, EFNA4, NCLN, PDGFB, PCSK6, XBP1, IER3IP1, PGRMC1, CCN1, LOC100131532, FGFR4, TBPL1, RAD51, TAAR5, HTR1D, KRTAP1-3, ADAM2, GDF5, RCN3, B4GALT7, TRGV5,
COL4A1, RFTN1, EMILIN2, MT4, PHEX, EHMT1, GFM1, TPM1, EIF2AK1, KRT19P2, CDKN2B, LMX1B, MYLK3, WNT6, SDC1, NEK1, COL4A3, SF3B3, BAZ2B, FBRS, POPDC2, HS3ST3B1, CRYGB, GMNN, DUS2,
C1orf159, DOCK5, TCP11L1, GINS2, ZP2, EFCAB6, N4BP1, TTLL4, CNKSR1, RBM19, USP21, MLNR, SFT2D2, ENOX1, TP53BP2, EBI3, LRRFIP2, MACO1, KLHL36, GSTT4, PKNOX1, SPOUT1, NDUFAF5, TMCC1, SP2,
VIM, UPF2, FOXA2, CAPN10, PCYT1B, KCNA10, ATP11A, MTERF4, TM9SF1, FLT3LG, SGCD, PSMD9, ATF5, KRT35, ACADS, CNTNAP3B, COLQ, UBIAD1, PLA2G3, DNAJA3, SLC30A5, PLEKHM2, HSD17B3, AKAP6, BCL2L14,
CCDC57, IQCB1, CFAP74, PACS2, NENF, INPP5B, TGFBI, RDH8, ZNF821, GTF2E1, APPBP2, AARS1, RAD51D, LSS, KRT31, MTMR3, PLXNA3, MARS1, CEP85, AUNIP, RHPN1-AS1, OTUD4, CCDC88C, GJA1, DSCR4,
CREB3L1, CCNB1, TSPAN2, PRDM16, WNT8B, ZFP64, GINS3, ZSCAN2, CACNA1S, MORC2, BTBD7, RHO, CPSF1, LOC254896, VAV3, ADM, PRELP, GNAS, CHML, RCAN3, MBD2, PTGIS, KAZALD1, DCTN6, FLJ20712
